Organism: Homo sapiens
Source: Enrichr library L1000 Kinase and GPCR Perturbations
Set type: genes differentially expressed after knockdown, knockout, mutation or overexpression of the named gene
Resource: https://clue.io/

Up-regulated or higher (300):
POLL ADGRB3 PRX C14ORF56 ARHGDIG IFNA10 SLC26A2 KRT36 MUC3A GFM1 ASIC3 ABCC5 FRAS1 KCNA2 MAP3K10 ZSCAN5A COX7C FASLG S100A12 KLF15 HNF4A MAX EPO NHP2 TSPAN7
LIPA ECE2 TCFL5 TEX28 GIPR DEF8 RPL21 FOSL2 CAPN10 GRM4 CLDN17 CHD2 SIGLEC8 CEP15 CADM3 PAX4 SEC31B SRSF8 GFRA3 KRT33B NCR2 PCDH1 APOL2 NPHP4 MT3
GUCY1A2 CD160 ISCU PGK2 KIF26B SH2D2A PIWIL2 KCNA6 A4GALT ESR1 RDH8 MTCL2 DKFZP434A062 OR1F2P MYO1A TBL2 SLC22A14 DHDDS OR7A10 BRS3 RASGRF1 E2F6 MOS NDUFAF5 COPE
CHRNE MAPKAPK2 RBM10 SLC12A9 OXCT1 SEMA6D FMO6P BRD7P3 CCHCR1 NCLN GUCA1B CBLB KCTD17 STAT5A GPR135 ADCYAP1R1 SLITRK2 ATXN2 MED9 TREX2 PKDREJ DOCK6 SLC25A30 NPAP1 BMP7
OR2H2 GPR50 DGKQ ESR2 DNAH6 ZNRF4 CD53 GFI1B CDX2 PVT1 LHX2 MVD PLEKHH3 CCDC57 ZNF821 NPBWR2 CYP2U1 SRRM2 PCDHA2 AGRP GPR161 VRK3 SUPT5H E4F1 CACNB1
EFNA5 ZNF446 TSKS NOP16 GPR31 ANKRD7 ZSCAN2 AVPR2 BMP5 SLC26A10P UBE2D3 RNF41 TMEM8B NFKB2 KRT38 TMEM208 GLRX3 LCN1 CYP46A1 SMARCD2 SLC49A3 ADCY1 HS6ST1 EHBP1L1 DLEC1
CRY1 ANP32CP OVOL1 SYN2 TNFRSF13B SLC25A22 ULK4 ACRV1 OR5I1 SDHB RBM19 MYO3A TRMU MT4 URB1 HBS1L ATP1B2 CCDC70 KDM6B ZNF507 PHLDB1 DLGAP2 YWHAH-AS1 DCHS2 GRIN2C
SRGAP3 PLEC MED8 FGA SH3BGR JPH2 MUC3B GOSR2 RECQL5 SND1-IT1 PTGIR MCOLN3 DSTN LOC100506571 TDRD1 EIF3J RBBP9 PKIG APOBEC1 KIAA1614 ZKSCAN5 CCZ1 GDPD2 NMUR1 LYRM4
LYZL6 MBD2 TMCO6 MGC2752 SDK2 PRKAR1B PDZD7 PRSS53 MRPL58 YWHAQ CCIN KATNB1 JAK3 DYNC1LI2 FOXP3 DDN BCO1 ZNF646 CTIF CFAP410 RBFA KLHL4 GPR68 RPS12 GH1
TREH TMEM259 RFX1 SNRNP27 TEAD4 WNT6 SIRT5 SOCS7 KRT37 KIF5A SH3GL3 CIDEA S100A5 SOX1 DRICH1 TRAV8-3 EPHX3 PRKX TGIF1 ZNF14 LOC145678 PSG1 IL17A CRB1 RUSC2
PLAAT2 CRX GSK3A CASK FN3K MTNR1B MAP4 CFAP70 CRACDL CRTC1 CDKL5 TYRO3 GTF2H4 CLDN9 MYC CAMK2B CYLC1 PLPBP TUB ITPKC KIR3DL1 MAMLD1 IL12RB1 PAPPA2 CCR8
TBC1D29P GAPDHS RTEL1 POM121L2 ADCK2 CFAP74 IQSEC3 SEC61B FGF22 NEUROG3 MS4A5 CHST5 TCP11 OR7C2 LLPH ARL5A TMPRSS15 CHRNB3 TOMM40 CFAP46 CRHR2 SYT12 FAH HLA-DOA KIAA1654

Down-regulated or lower (300):
FKBP1B, SKIL, CCDC30, RASSF2, NFYC, NT5DC3, ZNF484, MATCAP2, ATRX, PPP2R2D, TASOR, PIK3CB, SERPINB10, LOC92249, HSD17B14, NLRP3, RPL37, LOC100294145, LRRC40, RGS13, SRPK2, NSG2, GATA3, RAB40C, MGMT,
PPP4R3A, SGMS1, SAE1, PUF60, PELI2, ZNF155, FRMD4A, MIA3, GNAT3, ZC3H7A, SPP2, FHL5, DDX42, ABCA11P, UBQLN4, ZNF223, RHOT1, ZPR1P1, CAD, SNX29P2, MAT2B, GRHPR, LOC100506935, CIAO1, C11orf58,
KPNA6, TBC1D15, STRA6, TFAP2B, RRP1B, PRUNE1, TUBGCP2, RBM5, MTF2, EPHB2, CPT2, RNH1, GSTT1, SGSM2, ZNF175, APPL1, TMEM115, NRAS, MIOS, PISD, TARDBP, ANTXR1, ITGA2, KRTAP1-3, SLC67A1-AS,
BIRC7, RPL27, BRCA2, RPN1, CCT8, MYOF, CCDC40, ABI2, CNN1, SCRG1, MYH6, ARMCX4, GSN-AS1, PHACTR2, NPIPB3, CYP2A13, LBR, SMC4, NAGLU, KIF22, HAT1, APAF1, TASL, CDC6, MST1L,
HTR7, KIF20B, DOP1A, DHRS1, HROB, SLC26A1, TRANK1, INPP5E, NBN, PHKB, CCDC22, ACAT2, SIX1, OR10H1, RSBN1, PAPOLG, AURKB, RSAD2, ERGIC2, NME3, MAT1A, MARK2, TUBD1, GCA, ATP6V1E1,
SACM1L, RPS24, DDI2, PCNT, NRIP1, NUMB, NOX5, GLE1, PHACTR4, HGSNAT, ARHGAP1, DALRD3, PARP4, GRM8, DPY19L4, H4C7, DUX4L8, DCAF7, ZNF226, GGT5, BMP4, DUSP3, MDM4, RIGI, KIF2C,
GYS1, TFEC, POGZ, CINP, KCNE5, ELP3, NUP160, NGRN, GLYAT, DMAC2L, TMEM80, KLKB1, E2F8, EDIL3, ATF6, SLC12A4, MDFIC, ARID4A, TP53BP2, MORC3, RAB3GAP2, PCNX1, PCDHGA3, HADHB, CCNJ,
INO80D, MAGEC3, IFI44, APPBP2, POLD1, KDM4A, MACIR, SMAD4, MAP6D1, WDR48, COL8A1, BLOC1S1, DYNC1I2, ITSN1, TUBGCP3, BLVRA, API5, NMNAT2, CEP131, NKIRAS2, PITPNB, TOPBP1, GMNN, SLC4A8, CPS1-IT1,
VPS26C, SEC24D, TP53, SLC14A2, CSF1R, CCDC28A, LEPR, ZBTB7C, MIS18BP1, STXBP2, ATOSB, IDI2-AS1, PRODH2, IL33, TIMELESS, ST3GAL6, GABPA, ZMYM4, PRPF40A, UBE2A, C14orf93, PPIP5K2, SMARCA1, LATS1, NOCT,
ZBTB18, SERF2, PLK4, GABRA3, ADRA1A, FOXJ3, STAT5B, IVNS1ABP, DHX8, RAB3D, MAT2A, CHD9, EXO1, STAT2, FBXL5, DDX31, HMGCR, CAT, TREX1, SLC15A2, VBP1, RGS17, CDC27, HNRNPH2, NKX6-1,
PRKAA2, H4C5, RB1, RENBP, H2AX, PEX11B, HES1, GNAI3, ETV7, ITGB5, GCDH, NSF, UFL1, ITSN2, FEZ2, LAP3, LEMD3, VPS13C, PUM2, PARVA, SNX4, LOC100506162, UBE2E1, RASSF9, STUB1,
EBLN2, VPS13B, KDM3B, ZBTB3, AGR2, RPL30, HNRNPU, DCUN1D4, ACTR1A, ATP1A3, FRY, CCDC25, TCF12, IL12RB2, PSMD1, TRAIP, CTDSP1, PBRM1, TLR1, OGA, RASSF7, MTMR12, SP100, NBR1, THOC5

Set: SCN9A knockdown 96h HT29
